Organism: Homo sapiens
Source: Harmonizome dataset Carcinogenome Chemical Perturbation Carcinogenicity Signatures
Set type: small molecule perturbation
Association: gene-small molecule perturbation associations by differential expression of gene following small molecule perturbation
Measurement: gene expression by L1000 assay

Increased expression (21):
NUDT9, RXYLT1, HERC6, ATP11B, CHN1, NOTCH1, ABHD6, CHMP6, NOL3, MAP7, GATA2, GFOD1, CREB1, SSBP2, MELK, EVL, CD40, BZW2, RALGDS, PLS1, PLSCR3

Decreased expression (21):
HSD17B11, SLC35F2, CAB39, GDF15, PKIG, DNAJA3, LDHD, PCNA, OXA1L, S100A4, CCNB2, TARBP1, GNAS, TXNDC9, LSM5, HMGCS1, ZW10, EAPP, GMFG, PCK2, CASP7

Set: CRCGN013_HEPG2_24H:O07
isobutyraldehyde 40.8 um perturbation at 24 h in HEPG2 (Carcinogenome)
